Screen: Increased resistance to virus in HuH-7, Virus: SARS-CoV-2 (Severe acute respiratory syndrome coronavirus 2) 0.1 MOI
Species: Homo sapiens
Database: BioGRID ORCS
Description: The low stringency screen involved infecting cells to identify pro-viral host genes that confer resistance under mild selection when knocked out. These are indicated by a positive score for enrichment with a Log2FC >= 1.0.  (Supplementary Table 10)
Cells: HuH-7 (Hepatoma Cell Line)
Setup: Virus Exposure, 14 Days, Virus: SARS-CoV-2 (Severe acute respiratory syndrome coronavirus 2) 0.1 MOI
Phenotype: response to virus
Library: Brunello (human) (CRISPRn, knockout, Cas9)
Format: Pool, positive selection
Genes scored: 19115
Analysis: Log2 Fold Change (L2FC)
Hit criterion: Score.1 (Log2FC) >= 1.0
Study: Baggen J (2021), PMID 33686287

Hits (384):
ACSL4, AHCYL1, HSD17B12, KRT19, GLUD1, DTD1, PTDSS1, OSBPL9, HROB, CCZ1B, SALL2, EXT1, CDC50A, CEP350, CPLANE2, RPL19, MAPKAPK3, ITGB6, PTPN23, LINC03043, ZBTB32, MTRNR2L9, DNM2, SHTN1, LRRC71,
PHIP, PMPCA, CAMLG, PIK3C3, THBS4, BBOF1, SERPINA11, NR2F6, BAP1, TMEM41B, FGB, MAPK4, POP1, PINK1, DSTYK, CAPSL, PSMB7, TFG, CYYR1, TAF1B, SLC22A2, ARPC4, PTGES3L, AOC3, DHCR7,
OSBPL8, TMEM160, EIF1AX, ACVR1B, CDC16, EGF, MKRN3, KCNMB4, ZNF276, GAGE2B, SST, CCL27, CDH15, SYT1, RPL35, CDKN2C, CLTC, GADD45A, POU2F2, LINC02751, SLC33A1, ZNF521, SLC4A4, NPC1, TM4SF5,
IRX3, RAE1, HSPA2, MEFV, EFR3A, TMEM165, SPOUT1, ZNF534, CAPN3, PTGER4, LPCAT3, SLC2A6, NR4A1, HSP90B1, R3HDML, DAND5, ARID1A, PLA2G15, DNAJC3, SLC35A1, B4GALT7, ADH1C, SPARCL1, PSIP1, OR6K2,
ARF1, PREP, HOXB9, KRTAP8-1, OR6C1, RSL1D1, SLC12A9, KRTAP4-6, FCHSD1, SH3BGRL, DAGLA, NCOA7, LCN10, SLC25A25, FBXW5, SCAMP4, NASP, ANXA3, ZNF575, RUNX1T1, ANKRD20A2P, VAC14, SORBS1, FAM20B, POU6F2,
MORC4, RFX4, TLR10, RBFOX2, TIMP1, NWD1, SLC22A14, SERPINB2, VPS13A, SZRD1, SNAPC3, GDI2, PPP2R5B, POC1B, TVP23B, MYL1, PLPP2, RASEF, C8G, OR6P1, PRSS38, ARHGAP8, ZMYND8, CKM, SVEP1,
PTK7, PTPRT, H2BW1, ACLY, RND2, TBX3, CHRNB3, LIMS2, RAB3IL1, PPP4R2, DPY30, MON2, IGSF9B, HTR2C, PYURF, ETHE1, THOC7, PIGF, TXNRD1, LILRA6, CTPS1, SEC14L1, ZFP2, CGA, SAP18,
EGLN1, C1QTNF12, DGAT2, DNTT, DDX53, GOLGA6L6, DMAC1, H4C3, RUSF1, UTY, CD276, FER, CACNB3, GALNT2, ESCO2, HACD4, CCDC102A, LINC02910, SPMIP10, PLPPR3, VDR, PPP1R26, APOL5, POLR2J2, C6orf47,
ZNF592, THOP1, PBX1, CA12, CMPK2, ZNF154, KCNA10, TTC16, PIK3R4, VPS26B, DEFB106B, TIGD1, HNRNPH1, SLC2A14, FCF1, EXOC3L1, NLRP2, ARSG, CCL23, USP17L1, SYT3, HCAR2, C18orf63, PGS1, PRKDC,
DYRK2, ANAPC1, QPCTL, APC, SHISA9, MTUS2, QTMAN, RPL38, KLK7, STC2, PCDH19, PPM1E, MAML1, SLCO6A1, ST7, H3C2, MAK16, ZNF569, FAM204A, OR5B21, ENPEP, MGAT5B, YPEL5, PRR13, KCNA3,
EMCN, FANCD2OS, BHLHE41, HBS1L, HMGXB4, COG7, RAB5C, LOC101927572, ANKRD31, PLSCR2, RPS11, YY2, PAG1, OR4A15, AP3S2, GPX1, FAM13C, HGS, FPGT-TNNI3K, KLB, TMEM106C, TMEM234, CTAGE1, MICOS13, RNF139,
ITK, FABP6, HCRTR1, RBP1, MFNG, METTL3, PDE6G, ANP32D, ZFX, SNX31, ZBTB22, GNPDA1, TRPC4, CALML3, PIK3C2A, NR1I3, USP17L29, AQP5, UBAP1, TBX22, MAMSTR, NOVA2, OFD1, NDUFA11, ATP1A3,
UBAP1L, MMP13, RBPJL, CST7, WDR91, PGGT1B, IRAK3, HNF1A, EXD3, SEC31B, TSC22D3, RGSL1, TSPAN13, SLC25A31, SHE, EVX2, RPGRIP1, RSPH9, OMD, SFRP4, RNF2, CSPG5, DDX39A, TMEM106B, TNFRSF1A,
TMEM87B, ASXL1, KCNIP4, TAF1C, LRRC3B, RPA4, MTFR1, ATP5PB, CTSB, BRAT1, ACOT13, OR4N4, TC2N, ZBTB18, DCAF15, EXTL3, FERMT1, KCTD14, PAQR8, SLC30A5, SENP1, DUSP7, THAP8, NTM, PURB,
FABP3, MYO1F, ATL2, SH3TC2, SLC2A7, UBXN8, GRID1, GREB1L, CEBPA, PCCB, P2RY11, ZNF385B, TMEM171, SPTB, MAD1L1, TUFM, RYK, ATP6AP1, FGFBP2, TAF9B, ERCC3, NTF3, TMEM187, CCDC51, RPL37,
MATN3, NCAM2, SELENOH, IFNAR1, AADACL3, NAF1, GDI1, FAM47A, LRIG3
